# CPC019 VCAP 24H-BRD-K34363599-10.0

Organism: Homo sapiens
Source: Enrichr library LINCS L1000 Chem Pert
Set type: genes differentially expressed after treatment with a drug or compound
Resource: https://clue.io/

Up-regulated or higher (40):
- NSUN6 (NOP2/Sun RNA methyltransferase 6)
- API5 (apoptosis inhibitor 5)
- CDKN2D (cyclin dependent kinase inhibitor 2D)
- SPPL2B (signal peptide peptidase like 2B)
- SLC29A1 (solute carrier family 29 member 1 (Augustine blood group))
- PPARG (peroxisome proliferator activated receptor gamma)
- RFX1 (regulatory factor X1)
- PLSCR2 (phospholipid scramblase 2)
- ITSN2 (intersectin 2)
- EYA2 (EYA transcriptional coactivator and phosphatase 2)
- AXIN1 (axin 1)
- BEX4 (brain expressed X-linked 4)
- TAF6 (TATA-box binding protein associated factor 6)
- PLXDC1 (plexin domain containing 1)
- PLXNA1 (plexin A1)
- ANXA2P2 (annexin A2 pseudogene 2)
- RFPL2 (ret finger protein like 2)
- SLC22A1 (solute carrier family 22 member 1)
- FAM120A (family with sequence similarity 120 member A)
- RNASEH2A (ribonuclease H2 subunit A)
- PLP1 (proteolipid protein 1)
- DECR2 (2,4-dienoyl-CoA reductase 2)
- PODXL (podocalyxin like)
- SERPINB3 (serpin family B member 3)
- SLC38A6 (solute carrier family 38 member 6)
- HTR3A (5-hydroxytryptamine receptor 3A)
- OGFRL1 (opioid growth factor receptor like 1)
- EBNA1BP2 (EBNA1 binding protein 2)
- CDADC1 (cytidine and dCMP deaminase domain containing 1)
- SIKE1 (suppressor of IKBKE 1)
- SSTR3 (somatostatin receptor 3)
- ATP2B1 (ATPase plasma membrane Ca2+ transporting 1)
- HAUS5 (HAUS augmin like complex subunit 5)
- SLC30A10 (solute carrier family 30 member 10)
- RPL18 (ribosomal protein L18)
- DAPK1 (death associated protein kinase 1)
- SLC3A2 (solute carrier family 3 member 2)
- CPNE6 (copine 6)
- EXO5 (exonuclease 5)
- AKT1 (AKT serine/threonine kinase 1)

Down-regulated or lower (18):
- EED (embryonic ectoderm development)
- IL16 (interleukin 16)
- HNRNPH2 (heterogeneous nuclear ribonucleoprotein H2)
- BCL2L10 (BCL2 like 10)
- C6orf47 (chromosome 6 open reading frame 47)
- ERBB3 (erb-b2 receptor tyrosine kinase 3)
- DBP (D-box binding PAR bZIP transcription factor)
- BZW1 (basic leucine zipper and W2 domains 1)
- CCL8 (C-C motif chemokine ligand 8)
- ZNF10 (zinc finger protein 10)
- AP3S2 (adaptor related protein complex 3 subunit sigma 2)
- CMAS (cytidine monophosphate N-acetylneuraminic acid synthetase)
- ADRA1A (adrenoceptor alpha 1A)
- LILRB3 (leukocyte immunoglobulin like receptor B3)
- MLEC (malectin)
- ASPH (aspartate beta-hydroxylase)
- GNPAT (glyceronephosphate O-acyltransferase)
- DNAJC9 (DnaJ heat shock protein family (Hsp40) member C9)
